# Bestatin (hydrochloride)_NCI-H2122

Organism: Homo sapiens
Source: Harmonizome dataset Tahoe Therapeutics Tahoe 100M Perturbation Atlas
Set type: drug perturbation
Association: gene-drug perturbation associations by differential expression of gene following drug perturbation
Measurement: gene expression by RNA-seq

Bestatin (hydrochloride) perturbation in NCI-H2122 cell line (Tahoe Therapeutics)

Increased expression (100):
VIM, FN1, GAPDH, ASPH, TRIO, NALF1, PABPC1, FNDC3B, FTL, NCOA3, CXCL8, COL5A2, NFAT5, BIRC6, PTK2, CALD1, CANX, COPA, PHF21A, DCBLD2, NRIP1, ABI3BP, ATXN1, GPC6, KMT2C,
CTNNB1, ENO1, HNRNPR, EEF2, PIBF1, PGK1, HELZ, SERPINE1, NF1, PBX3, P4HA1, MEMO1, SBF2, TNRC6A, HSP90AB1, UBR5, NAV1, HM13, FLNB, MAP1B, DST, MBNL1, COL6A3, HNRNPC, ASAP1,
WSB1, INHBA, DDX17, PDE3A, PAFAH1B1, GSK3B, NAMPT, BAZ2A, EXOC4, SMYD3, NAV2, SLC39A11, P4HB, ARID1B, ADAMTS12, SENP6, ATP2B1, USP34, RTN4, CALU, MKLN1, MBNL2, UBXN4, SLC5A3, ASCC3,
FNDC3A, CD109, KTN1, NAP1L1, PLCB1, LDHA, RBPJ, PCM1, CD44, AUTS2, RPL31, SMAD3, KDM4C, FAT1, WAC, KPNB1, MAP4K4, NKD1, RSF1, PRRC2C, TBC1D8, ZBTB20, CTNNA1, LMAN1, HUWE1

Decreased expression (100):
LMO7, BACE2, ITGA2, ATP2C2, MYO1E, SAMD4A, GRB10, CEMIP, ERO1A, LAMB3, LAMC2, SEMA3C, SVIL, ATOSA, HSP90AA1, CMIP, PLAUR, SMOC1, RAB11FIP1, SLC7A2, MUC16, F3, CEACAM5, ERBIN, ABHD17C,
MGAT5, RBM47, EZR, ANXA2, BMAL2, INPP4B, TPT1, CATSPERB, PDE4D, STEAP4, KLF5, HERC4, EGFR, MXD1, SEMA4B, BZW1, DSCAM, IGF1R, TM4SF1, MCL1, AFDN, ARIH1, ANTXR2, AGAP1, PAG1,
CNKSR3, TJP2, TC2N, KRT17, ZBTB43, MYO6, WDR26, LGALS3, SSH2, MDM2, ZFAND6, AK1, JUP, NDRG1, STC1, LIMCH1, ARHGAP21, ANKHD1, FOXO1, SFTPA2, GBE1, TANC2, GALNT2, TJP1, MACF1,
SQSTM1, AKAP13, SMURF1, ITSN2, NT5C2, CDCP1, UBE2R2, OFD1, ATP11A, KLF6, NPTN, FMNL2, B4GALT5, ZMYND8, CAPN2, LARP4B, IQGAP1, ADM, GPRC5A, KDM7A, ESYT2, ZNF638, EIF2AK2, RB1CC1, TMEM165
